Set: Idoxuridin
Species: Homo sapiens
Database: Enrichr library LINCS L1000 Chem Pert Consensus Sigs
Set type: genes differentially expressed after treatment with a drug or compound
Resource: https://maayanlab.cloud/sigcom-lincs/#/Download

Up-regulated or higher (245):
ACKR3, ACTA1, ACTA2, ACTB, AK1, AK4, AKR1B10, ALDH1A3, ANXA3, ANXA6, AOC1, ARPC1B, ASAP2, ATP6V1D, B4GALT4, BAD, BAG3, BIN1, BTG2, CA12, CA2, CAMK2N1, CAPG, CAPN1, CARHSP1,
CASP7, CBR3, CCN2, CD27, CD34, CD52, CD59, CDA, CDC20, CDC42, CDH1, CDH3, CDK14, CDKN1A, CEACAM5, CEACAM6, CEACAM7, CH25H, CKS2, CLDN7, CLEC11A, CLIC3, CLTB, COL6A2, COX7A1,
CRABP2, CRCT1, CRIP1, CRYAB, CST3, CSTA, CTSZ, CXCL1, CXCL12, CXCL5, CXCL8, CYB5R2, CYBA, DDIT4, DHRS9, DLD, DNAJB2, DNAJB6, DOK5, DPYSL2, DSG3, DSP, DUSP5, ECM1, EGR1,
EHD1, ELOVL1, EMP1, FABP4, FABP7, FAS, FBN1, FERMT1, FGFBP1, FOXD1, FSCN1, FSTL1, FXYD3, FXYD5, G0S2, GALNT12, GALNT3, GAS1, GJB3, GLTP, GPRC5A, GPX3, GRB14, GSTP1, GUK1,
HAS2, HAT1, HBEGF, HDGFL3, HES1, HMOX1, HOPX, HPGD, HSPA8, HSPB1, ID3, IER2, IER3, IFI30, IL15, IL1B, IL1RN, IL32, IL6, IMPA2, ISLR, ITGB1BP1, JPT1, JUNB, KCNK1,
KDELR3, KLF10, KRT14, KRT16, KRT17, KRT19, KRT23, KRT5, KRT6A, KRT6B, KRT7, KRT8, LAMB3, LAMC2, LMNB1, LMO2, LMO4, LTBP2, LTBP3, LTF, LXN, LY6D, LYPD3, MAGED2, MALL,
MB, MDFIC, MDK, MFAP5, MGP, MGST3, MKNK2, MMP1, MMP3, MRC2, MT1E, MT1F, MT1HL1, NAB1, NDN, NQO1, NRIP3, NT5E, OAZ1, OLFML3, PAK1, PCLAF, PEG3, PGD, PI3,
PITPNM1, PITX1, PKM, PLAUR, PLBD1, PLEK2, PLIN3, PODXL, POLD4, PPP1CA, PROM1, PSMC3, PTX3, RAB25, RARRES1, RASSF2, RHCG, RTL8C, S100A10, S100A12, S100A14, S100A2, S100A7, S100A8, S100A9,
S100P, SELENOW, SERPINB1, SERPINB2, SERPINB3, SERPINB5, SERPINE2, SFN, SFRP1, SLC2A3, SLPI, SMAGP, SPINK5, SPRR1A, SPRR1B, SPRR2B, SPRR3, ST6GALNAC2, STK24, TACSTD2, TAGLN, TAGLN2, TAX1BP3, TCN1, TFF1,
TGM1, TM4SF1, TMEM204, TMEM45A, TNFAIP3, TNIP1, TNNC1, TP53I3, TPBG, TPM4, TRAPPC3, TRIM16, TRIM29, TSPAN1, TUBA4A, UBE2E3, VCAN, YPEL5, ZFPM2, ZNF185

Down-regulated or lower (246):
ADGRG6, SUPV3L1, PFAS, DDAH1, EYA1, MDC1, GNL3, FKBP5, WDR3, URB1, SFTPA2, CDH11, DPP4, LRP4, THAP11, SYBU, ESF1, CYFIP2, GUSB, UTP14A, CYP1B1, NOC3L, SCG2, NOP56, DEGS1,
NTRK2, IGFBP2, SFTPB, KCNN2, CASP10, MAOB, EIF3A, PEG10, SYT1, ABCE1, RAI2, APOB, CD320, ZNF12, PTPRK, KAZN, SEC63, NBPF10, MEIS2, LRRC17, GNMT, MMP13, RANBP6, SLC3A1, NOL6,
TMEM158, NOAZFP, SFTPC, ADCY1, CFI, SOCS2, CADM1, TLR4, HSPA9, CUX2, MID1, PCDH9, ALOX15B, SRSF4, SUV39H1, EXOSC10, COG2, BPHL, IGFBP1, TSN, MDN1, PON1, BRD8, BCLAF1, ZBTB16,
IFI44L, A2M, PUM3, PTN, SDC3, BMS1, TFR2, SHC1, BRD4, TBC1D31, GRWD1, ARL4A, INTS13, KIF14, MCTP2, WDR91, FKBP4, TNS3, EIF3B, DNAJC2, HEATR1, ZNF146, IPO9, MAOA, KLK2,
POLR3C, DDX11, UTP25, CELSR1, MAGEB2, MCOLN1, GREB1, FXYD2, MPHOSPH10, ARNT2, PLA2G4A, EXOSC2, NEDD9, POLG2, DNM1L, PUS7, HOMER2, EEF1E1, KLK3, TMEM177, CD38, CYP2C8, NR2F2, CBS, DCX,
CCN3, CSGALNACT1, DNAJC12, RBM6, RPS4Y1, CEBPZ, SCN3A, PDGFD, PTPN3, PRMT3, PWP1, IKZF1, TMEM123, KANK1, TDO2, MTIF2, DNAAF5, CNDP2, ZNF22, TSPAN7, TMX4, SLC34A2, ORC1, SNRPF, APOD,
CCDC47, NOTCH1, ADARB1, MRM2, TTI1, QTRT2, DOCK4, GPR88, ALDH8A1, G3BP1, CXADR, RAPGEF5, RRP15, PNN, ZNF512B, GAL, ITIH1, ARHGAP29, ARPP19, NOL8, EIF5B, PRUNE2, DLX5, REG3A, CDK5RAP3,
SNX10, CRHBP, ENPP4, PDZD8, GNL2, SDS, POLR1E, SPEN, HLA-DQA1, RPIA, POLR3B, IGLL1, GMPR, GPNMB, WASF1, NOP2, GCAT, ACADSB, OFD1, ITGA8, PMP22, RTN1, CST1, NAV2, PON3,
LRIG1, MIOS, MSMB, TARP, CTH, DDX10, RCL1, CCDC86, RBM28, SLC37A4, TUBB2B, TWNK, PIK3CA, ATXN10, HOXD1, NUP153, FGFR2, WDR12, CHD1L, WT1, RNF43, GCLC, CPB2, PAK1IP1, FMO3,
NVL, FASTKD4, PRPF4, ZNHIT6, ARG2, CD40, CSPP1, MERTK, NCAPD3, EXT1, DDI2, HSPA4, DNAJA3, HPN, BCOR, VCAM1, STIMATE, LSG1, PLA2G7, RSAD1, SCGB1D2
